Set: trichostatin A-2105
Species: Homo sapiens
Database: Harmonizome dataset CMAP Signatures of Differentially Expressed Genes for Small Molecules
Set type: small molecule perturbation
Association: gene-small molecule associations by differential expression of gene following small molecule perturbation
Measurement: gene expression by microarray

Increased expression (100):
TAGLN3, CPM, PDPK1, CTH, FGFBP1, H1-0, FABP4, ITPR1, TNFSF9, RGCC, DHRS2, LMCD1, KIAA0513, MGAT2, AQP3, INPP4A, DUSP1, EGR2, DNAJC12, HSF2, CCNA1, MMP1, BCL6, NEAT1, WDR91,
KIF5C, EPHA4, INSIG1, RGS4, CDC42EP3, CORO1A, AVPI1, RAB11FIP1, ING1, MMP16, AKAP13, CRISPLD2, DUSP5, AHNAK2, EFNA3, NEDD9, RGL1, OASL, SLC17A7, PI4K2A, ST3GAL5, CCN2, PLPPR4, FLRT3, RBMS2,
EMP1, ASMTL, IRF6, TNIK, RAI2, H1-10, BMAL1, EFNB2, SSBP2, IL1RAP, ELF3, RWDD2A, MERTK, CFAP69, PPL, CHN2, TUBB2B, CLDN8, STARD5, GTF2B, DIPK1A, NIT1, ADRB2, STC1, ATP8A1,
EPPK1, ASAP3, SERPINI1, CDKN1A, DZIP1, NEDD4L, RGS17, SLC30A1, GMPR, ARHGAP26, CPA4, GUCY1B1, TUFT1, PCDH9, CACYBP, ABCG1, DEPTOR, PRKCD, BAMBI, KCNJ2, ANGPTL4, DENND3, EPHB3, LYPD3, SYT1

Decreased expression (100):
ADCY7, ADNP, AMIGO2, AP5S1, ARAP3, ARHGAP11A, ARHGEF5, ATF1, BCAR3, C10orf88, C17orf75, C2CD5, CBR3, CCDC59, CDC7, CHKB, CLCF1, COG4, CUL1, DEPDC1, FAIM, FOSL1, FOXA1, FST, GOLPH3,
GPRC5C, HAS2, HMGA2, INHBB, INPP5E, ITPKB, KAT5, KAT6B, KBTBD4, KEAP1, KIF14, KIF15, KLHL27, KMT5B, LANCL2, LIF, LMNB1, LMNB2, LOXL1, LPAR1, LRIF1, LYPD1, MACROH2A2, MEPCE, METTL1,
METTL4, MISP, MSL1, MTERF1, NCBP3, NDC80, NFKB1, NME6, NRIP1, NSMAF, NUDT2, NUP62, PARP2, PHF11, PLK1, PNISR, RBL1, RIN2, SCAF8, SERPINH1, SETD1B, SKA1, SLC25A15, SLC2A10, SLTM,
SMAGP, SMARCAL1, SMARCB1, SPHK1, SRSF4, STXBP3, TACO1, TGFB1I1, THAP1, TLCD3A, TMEM168, TNKS2, TRAPPC12, TRIB3, UBXN8, USP21, VEGFC, VPS54, ZBED1, ZC3H4, ZC3H7A, ZMYM3, ZNF165, ZNF692, ZZZ3
